CRCGN015_MCF10A.TP53.M_24H:F23
Homo sapiens, Harmonizome dataset Carcinogenome Chemical Perturbation Carcinogenicity Signatures

1h-1,2,3-benzotriazole 33.61 um perturbation at 24 h in MCF10A.TP53.M (Carcinogenome)

Set type: small molecule perturbation
Association: gene-small molecule perturbation associations by differential expression of gene following small molecule perturbation
Measurement: gene expression by L1000 assay

Increased expression (8):
SSBP2, WFS1, CXCR4, PDLIM1, PHKA1, PCK2, TRAPPC6A, CAMSAP2

Decreased expression (7):
RPIA, CIAPIN1, KRT14, RPA3, MAPKAPK3, HSPA1A, DECR1
